BRD-K06593056_-666_A375_6.0_h_20.0_um
Homo sapiens, Harmonizome dataset LINCS L1000 CMAP Signatures of Differentially Expressed Genes for Small Molecules

Set type: small molecule perturbation
Association: gene-small molecule associations by differential expression of gene following small molecule perturbation
Measurement: gene expression by L1000 assay

Increased expression (20):
HERPUD1, KLF4, SLC38A2, HMOX1, CEBPG, TRIB3, PDGFA, MT1M, CHAC1, MIR22HG, DUSP1, DNAJB9, PSAT1, S100P, SLC30A1, ASNS, MPO, GLRX, ME1, CD55

Decreased expression (2):
TOP2A, KIF20A
